Organism: Homo sapiens
Source: Harmonizome dataset LINCS L1000 CMAP Signatures of Differentially Expressed Genes for Small Molecules
Set type: small molecule perturbation
Association: gene-small molecule associations by differential expression of gene following small molecule perturbation
Measurement: gene expression by L1000 assay

Increased expression (140):
1060P11.3, A2M, ABCA8, ACTA2, ACTG2, ADAMTS1, ADGRG1, ADGRL2, ADM, AKR1C3, ALDH1A1, ALOX5AP, AMIGO2, ANXA1, ANXA2, ANXA4, APOD, ARL4C, ATF3, BBOX1, BCL6, BMP4, CAT, CCN2, CCNA1,
CD14, CD1D, CD24, CD36, CD93, CDC42EP3, CDKN1A, CDKN1C, COLEC12, CRABP2, CRYAB, CRYBG1, CST1, CTSZ, DMD, EDNRA, EEF1A2, EFEMP1, EPB41L4B, ERMP1, EZR, FABP4, FAM13A, FHL1, GABRP,
GATA6, GDF15, GJA1, GPR37, GPRC5B, GSN, H1-2, H2AC6, H2BC12L, HBB, IER3, IGFBP3, IL33, INHBB, ITGA6, JCHAIN, KCNK1, KRT18, KRT19, KRT23, KRT8, LGALS1, LGALS4, LYZ, MAP3K5,
MARCKSL1, MATN2, ME2, MGP, MINDY1, MMP1, MMP7, MYH11, MYLK, MYOF, NCALD, NCF2, NFIL3, NR2F1, NRCAM, NRGN, NUPR1, OLFM4, P3H2, PALLD, PDGFC, PDGFRA, PLAT, PLCB1, PLIN2,
PLN, PRAME, PRKAR2B, PTCH1, PTGS2, RARRES1, RBP1, RGCC, RGS10, RGS2, RHOB, RNASE6, RTN2, S100A8, SCGB1D2, SCGB2A1, SCGB2A2, SHTN1, SLC27A3, SMAD3, SORBS1, SOX4, SOX9, SPP1, SRPX,
SYNM, TACSTD2, TBX3, TFAP2A, TLE1, TM4SF1, TMEM158, TMEM45A, TPD52, TPD52L1, TPM2, TRIB2, TUBA1A, VCAN, WWTR1

Decreased expression (18):
AKAP8 CCND1 CCND2 CDC25A DICER1 DNTTIP2 DPT HMGA2 HSPA1A IGF1R JADE2 NAT1 OLFML2B PURA SCEL SPRR2B SRP72 WASHC4

Gene set: BRD-K77908580_-666_A375_6.0_h_10.0_um
